# Mouse retina 6 months vs 10 months GSE33674 aging:305

Organism: Mus musculus
Source: Enrichr library Aging Perturbations from GEO
Set type: genes differentially expressed between older and younger samples
Resource: http://www.ncbi.nlm.nih.gov/geo/

Up-regulated or higher (218):
Abca1, Abhd2, Actb, Adamts1, Agt, Armcx5, Atp1a2, Atp5po, B3galt1, Bag3, Bcar1, Bhlhe40, Bmal1, Btf3l4, C16ORF59, C8ORF4, Ca12, Calml3, Ccn1, Cd79a, Cdkn1a, Cdt1, Cfh, Ch25h, Chic2,
Cib2, Cirbp, Cltrn, Cnn2, Col18a1, Coq10b, Creb5, Crhbp, CYP2C9, Dct, Ddx3x, Dio2, Dolk, Dsg1a, Egr1, Egr3, Ell2, Epha2, Etnk2, Ets2, F5, Fam107a, Fbln1, Fbln5, Fbn1,
Fgfr2, Fkbp5, Fos, Fosl2, Foxred2, Frmd6, Fzd6, Gab2, Gabarapl2, Gadd45a, Gadd45b, Gal3st2, Gfpt2, Ghrh, Ghrl, Gja1, Gm2a, Gpc4, Gpnmb, Gpr50, Gpr6, Gpsm2, Gpx2, Gpx3, Grem1,
Grid1, H2af-ps2, Hnrnpc, Hormad1, Hsd17b7, Htra1, Id2, Ifnb1, Ifne, Il1r1, Il4i1, Inpp5f, Insig1, Jph1, Junb, Kcnk1, Kctd6, KIF4A, Klf10, Klf17, Lcn2, Ldlr, Lfng, Lgals4, Litaf,
Lmna, Lmo1, Loxl1, Lrat, Lyz1, Lzts1, Matn2, Mcam, Mcm2, Mfap4, Midn, Mnd1, Morf4l1, Myo1e, Neurog1, Nhsl1, Niban1, Nid2, Nog, Npas4, Nr4a1, Nr4a3, Nsun3, Ogn, Olfml2a,
Optc, Or10a5, Or1j1, Or2c1, Or51a7, Or51b4, Or51f2, Or51g2, Or51i2, Or52d1, Or8a1, Or8d4, Or8j3, Papss2, Pcdhga2, Pde9a, Per1, Per2, Perp, Plat, Plekhf1, Plk2, Pnpla2, Podn, Rbp4,
Polr2h, Pou4f3, Prkab1, Pros1, Prr15, Prrg4, Ptgds, Pgf, Pmp22, Ralgds, Rarres2, Rbm11, Rdh5, Rell1, Rgr, Rhoj, Rhou, Zfp36, Rpe65, Rpl4, Rrs1, Rxylt1, Saa1, Scd1, Scx,
Serpine1, Sh2d3c, Six2, Slc13a4, Slc13a5, Slc16a14, Slc16a9, Slc19a2, Slc20a2, Slc2a4, Sat2, Slc6a13, Slc6a20b, Slc7a1, Slc7a5, Sod3, Spsb1, Sst, Stard6, Stmn4, Stra6, Tceal8, Tent5b, Tff2, Thbs1,
Timp3, Tlr7, Tmem184a, Tmprss12, Tnfrsf12a, Trhr, Tubb6, Txndc9, Txnip, Tyr, Tyrp1, Ubqln3, Ucp2, Ufsp1, Usp2, Vcan, Zfpm1, Sp2

Down-regulated or lower (382):
Abcg4, Abi3, Acaa1a, Acer2, Acp6, Actr6, Adipor1, Adm, Adrb2, Akirin2, Akr1e1, Aldh18a1, Als2, Amz2, Anapc10, Ankrd27, Ankrd33, Ankrd34c, Apaf1, Apex2, Aplf, Arap1, Arhgdib, Arid3b, Ascc3,
Atm, Atpsckmt, Aven, Banp, Baz1b, Bbs12, Bbs7, Bcs1l, Bet1, Bmp15, Bms1, Bspry, Btc, Bub1b, C11ORF30, C12ORF29, C12ORF65, C14ORF93, C16ORF46, C19ORF44, C1galt1c1, C1ORF112, C2ORF43, C2ORF44, C2ORF76,
C6ORF211, C7ORF49, Capn11, Caprin1, Casp7, Cc2d2a, Ccdc28a, Ccdc34, Ccdc66, Cckbr, Cd320, Cdc5l, Cdc7, Cdk2ap2, Cdk6, Cdkl2, Cenpq, Cep250, Cep290, Cep97, Chodl, Chordc1, Chrm2, Chrna5, Chrnb4,
Ciao1, Ciao2b, Clca1, Clk1, Cnga3, Cog4, Cog6, Colgalt1, Cpap, Creld2, Cryba1, Crygs, Cryzl1, Cth, Cxcl13, Dcun1d2, Ddx10, Ddx3y, Dhdh, Dhx29, Crp, Dnajb2, Dnajc28, Dpagt1, Dusp19,
Eef1akmt1, Elovl7, Eri1, Ermap, Esd, Exosc6, Fabp7, Fahd1, Fam107b, Fam161b, Fam98a, Fancg, Farp2, Fastkd1, Fbxl19, Fbxo48, Fgd4, Fn3k, Ftsj3, Galnt7, Gbp6, Gfm2, Ggct, Gmnn, Gmppb,
Gngt1, Gpr152, Gpr34, Gpt2, Gtf2e2, Gys1, H2ac25, H2bc1, H3c8, Hdhd3, Heatr5a, Heatr5b, Hexa, Hibch, Hltf, Hs3st3b1, Hspa5, Hsph1, Ifit1bl2, Ift122, Ift74, Igsf9, Ikzf2, Impg1, Rif1, Insl6,
Ints4, Invs, Ipo9, Iqcg, Irf3, Iws1, Katnal2, Katnip, Kcnv2, KIAA0020, KIAA1715, Klhl18, Klhl38, Klhl4, Krcc1, Las1l, Lilrb4a, Lima1, Lime1, Lman2l, Lonp1, Lratd1, Lrit2, Ltv1, Ly86,
Lyst, Lyve1, Map3k12, Mcf2, Mdc1, Mdn1, Med11, Med20, Mettl3, Mfn1, Mfsd8, Mitd1, Mkks, Mlh3, Mon2, Moxd1, MRGPRX4, Mrpl15, Mrpl22, Mrpl24, Mrpl45, Mrps25, Mtf2, Mtrex, Mtrf1l,
Nasp, Nat8b-ps, Ncbp2, Nfxl1, Nfya, Nme6, Nop16, Nrarp, Nudt5, Nup155, Nvl, Nxnl1, Nxnl2, Or10j3, OR1L6, Or1l8, OR2AK2, OR2Z1, OR4C16, OR4C45, OR51T1, Or6c3, Or6n2, Or9a2, Or9i1,
Osgep, Otop1, Otos, Oxnad1, P2ry13, P4ha1, Pals1, Parp1, Parp14, Parvb, Pcdh15, Pcdhb12, Pcgf5, Pdia4, Pdia6, Pds5a, Pgbd1, Phf8, Piga, Pnma1, Polr1a, Pomt2, Pop1, Pot1a, Ppp1r3b,
Pprc1, Prdm1, Prdm9, Prim1, Prmt8, Prr11, Prtg, Psmg1, Psmg2, Pter, Purg, Racgap1, Rad50, Rad51c, Rapgef5, Rbbp5, Rbm10, Rbm5, Rcc1, Rd3, Rdh12, Rerg, Rexo2, Rfwd3, Rgl3,
Riox2, Rmnd1, Rnf32, Rngtt, Rnpep, Rpe, Rpgrip1l, Rpl31, Rpp38, Rps13, Rps7, Rspo2, Ruvbl1, Ruvbl2, Rwdd2b, Rxfp3, Rxrg, S1pr3, Sarm1, Sdf2l1, Sec14l2, Sec61b, Senp7, Senp8, Serac1,
Setdb1, Sfpq, Sfxn4, Slbp, Slc10a7, Slc15a4, Slc16a3, Slc1a7, Slc25a35, Slc25a37, Slc26a6, Slc37a3, Slc38a9, Slc4a1ap, Smc2, Smchd1, Smug1, Snapc5, Snupn, Snx16, Sptlc2, Srbd1, Srr, Stat1, Stat2,
Suv39h2, Taf12, Taf6l, Tars2, TAS2R13, TAS2R14, Tbc1d22b, Tcp11l1, Tdrd7, Tex10, Tfb1m, Thap2, Timp1, Tktl1, Tmem107, Tmem177, Tmem42, Tmem67, Tnfsf12, Top1, Tph1, Tra2a, Trim68, Trpm7, Tsen2,
Ttll1, Txndc16, Uba6, Ube2a, Ubxn2b, Uckl1, UGT1A4, Uhrf2, Umps, Utp20, Utp6, Vps13a, Vps45, Wdr12, Wwc1, Zbtb26, Zbtb40, Zcchc7, Zdhhc12, Zfp260, Zfp322a, Zfp329, Zfp354b, Zfp560, Zfp638,
Zfp691, Zfp82, Zmym1, ZNF180, ZNF420, ZNF454

Study: GSE33674
